Gene list: GALR1 GALP
Species: Homo sapiens
Database: Enrichr library LINCS L1000 Chem Pert Consensus Sigs
Set type: genes differentially expressed after treatment with a drug or compound
Resource: https://maayanlab.cloud/sigcom-lincs/#/Download

Up-regulated or higher (246):
ABCG2, ACTG2, ACVR1B, ADA2, AFF1, ALAS1, ALDH3B2, ALDH7A1, AMDHD2, ANGPT2, AOC1, APOD, ASCL1, ASRGL1, AZU1, B4GALT5, BASP1, BAZ1A, BAZ2B, BCAM, BEX1, BPI, BTBD3, BTG2, CACNB2,
CAMP, CASP10, CCL2, CCNB2, CDC20, CDC42, CDH3, CDS2, CEACAM1, CEACAM8, CEBPZ, CH25H, CHD7, CHD9, CHGA, CHGB, CHI3L1, CHN1, CHSY1, CIAPIN1, CIRBP, CLEC11A, CLPX, CNN1, COL4A5,
COL4A6, COL9A1, CPS1, CPT1A, CRABP2, CSGALNACT1, CSNK2A1, CSRP1, CST6, CTSG, CXCL8, DACH1, DDX3Y, DHRS7, DLK1, DNAJC6, DPP8, DZIP1, E2F2, EDN3, EGR1, EIF1AY, EIF5, EIF5B, ELANE,
EMC2, EMX2, EPHB2, ERLIN1, ESR1, FA2H, FASTKD5, FBXL7, FGFR1, FOLR1, FXYD6, FZD10, GAB2, GAL, GALNT6, GMPR, GNA11, GNA15, GPC4, GPRASP1, GRIA2, GYPC, HEATR1, HEPH, HMG20B,
HOPX, HOXB2, HOXB7, HSD11B1, HSD17B11, HSPA1A, ID4, IDH2, IFT81, IGFBP2, IGLL1, IL1R1, INSM1, INSR, ISLR, ITM2A, JMJD6, KAT6A, KCNK3, KDM5D, KIAA0753, KLK11, KLK6, KRT7, LAPTM4B,
LCN2, LDOC1, LGR5, LIMCH1, LMO2, LMOD1, LRIG1, LRP4, LRRFIP1, LY75, MAST4, ME3, MECOM, MEIS1, MEIS2, MLLT11, MNS1, MS4A3, MUC16, MVP, MYH11, MYLK, NAP1L3, NCK1, NEFH,
NFASC, NFIB, NINJ1, NKX2-2, NLGN4X, NPC1, NR1H2, NYNRIN, OLFM1, OLFM4, OXA1L, P2RY2, PBX1, PCSK1, PDGFA, PDGFRA, PDZD8, PEG3, PLCB1, PLPP3, PLSCR4, PNMA8A, PRKD3, PRL, PRTN3,
PSMF1, PTGDS, QPCT, QPRT, RAMP1, RAP2C, RBPJ, RDH11, RET, RFX5, RGS16, RGS5, RHOBTB3, RNASE1, RPIA, RYBP, S100A12, S100A7, S100A9, SATB2, SC5D, SCG3, SCG5, SCGB1D2, SELENOP,
SEMA4C, SERINC5, SERPINA5, SERPINB1, SERPINI1, SETBP1, SIX1, SKP2, SLC38A6, SNAP25, SORL1, SOX17, SPAG4, SPON1, SPRY1, SRGN, ST18, STAG2, STON1, SYT1, TCEAL2, TCF12, TCTA, TENT5A, TFF1,
TFF3, TGM2, THSD7A, TIMELESS, TM4SF1, TNC, TNFSF10, TNPO1, TOX3, TPM2, TPPP3, TSPAN8, TXNDC9, UCHL1, UPF3B, VPREB1, WFDC2, WNT4, WT1, ZC3HAV1, ZMPSTE24

Down-regulated or lower (247):
ADAM10 ADARB1 ADCK2 ADH1B ADIPOQ AHR AIMP2 AKR1C1 AKR1C2 ALDH5A1 ALOX5 AMIGO2 ANKMY2 ANPEP ANXA1 ANXA10 AP1S2 ARHGAP29 ASNS ASPN ATAD2 ATP5MF ATP5PD ATP5PF AUTS2
AZGP1 BAG3 BIRC2 BRCA1 CADM1 CANT1 CAT CAV2 CBFA2T3 CD36 CD40 CD52 CD59 CDC45 CEMIP CHAC1 CHI3L2 CITED2 CLDN4 CNDP2 CNN3 COA3 COBLL1 COCH COG2
COL1A2 COL6A3 CPB1 CTH CX3CR1 CYB5A CYP3A5 DBI DKK1 DLC1 DLX2 DNAJA3 DNM1L DSE DSP DUSP1 DUSP22 DUT EIF5A EXT1 F2RL1 FABP4 FBN1 FBXO41 FHL1
FKBP5 FSCN1 FXYD3 FZD7 GABRP GATA6 GCLM GLUL GPR88 GSAP GSTA1 GTF2H5 GUCY1A1 HDDC2 HDGFL3 HEY1 HOMER3 HOXA5 HOXC6 HPGD HS2ST1 HSPA8 IARS2 IFI6 IFITM3
IFT25 IGFBP5 ITGB1BP1 KAT6B KCTD12 KDELR3 KLF4 KLF5 KMO KRT19 KRT23 KRT5 LMCD1 LMO4 LOX LPL LRRC1 LSM5 LUM LY6E LYPLA1 MAFB MAOA MFAP3L MICAL2
MMD MOCOS MS4A1 MTCL1 MUC5AC MYBL1 MYBPC1 MYO1B MYOT NADK NAMPT NDUFAF4 NDUFB2 NEDD9 NFATC1 NID1 NKX3-1 NOTCH1 NOTCH3 NPRL2 NPY NR3C1 NT5DC2 NUPR1 NUSAP1
OSBPL8 P4HB PCTP PCYOX1L PDLIM2 PDP1 PERP PGGHG PHLDA1 PIGP PKIA PKP1 PLIN1 PLXNA1 POMGNT1 POMZP3 POSTN PPIF PPL PPP1R1A PPP3CA PRDX6 PRKAR2B PSAT1 PTER
PTGES PTPRK RASGRP1 RBM34 RCN2 RETREG1 RFC5 RGS10 RIPOR2 RRAS2 RTN2 S100A10 S100A13 S100A2 S100A4 SAT1 SCP2 SCUBE2 SCYL3 SEC61G SERPINB5 SESN1 SFTPA2 SHC1 SIRT3
SLC16A1 SLC1A1 SLC25A15 SLC35A3 SLC39A14 SLC6A14 SLC7A5 SLN SMURF2 SNAI2 SOD1 SOX9 SRC SRPX SSR1 STC2 STEAP3 STK10 SULT1A1 SYBU TAGLN2 TBC1D9 TBX2 TGFA TGFB1
THBS2 TIMP3 TMEM100 TMEM14A TMEM14B TMEM158 TNFRSF11B TPST2 TRIB3 TRIM2 TRIM29 TSPAN7 TXNIP UBE3C UFD1 VDAC1 VNN1 VTCN1 WIF1 ZFP36L1 ZNF804A ZW10
